Genes Down-Regulated In R6/1 Poor Vs R6/1 Good GSE135057
Homo sapiens, Enrichr library HDSigDB Human 2021

Study: GSE135057
Set type: gene signatures collected for Huntington's disease research
Resource: https://www.hdinhd.org/

Genes (77):
- ABLIM2 (actin binding LIM protein family member 2)
- ACTA2 (actin alpha 2, smooth muscle)
- ADORA2A (adenosine A2a receptor)
- ARHGDIB (Rho GDP dissociation inhibitor beta)
- ARPP21 (cAMP regulated phosphoprotein 21)
- CACNA2D3 (calcium voltage-gated channel auxiliary subunit alpha2delta 3)
- CD4 (CD4 molecule)
- COX5B (cytochrome c oxidase subunit 5B)
- CPNE5 (copine 5)
- CTTNBP2 (cortactin binding protein 2)
- CTXND1 (cortexin domain containing 1)
- CXCL12 (C-X-C motif chemokine ligand 12)
- DRD1 (dopamine receptor D1)
- DRD2 (dopamine receptor D2)
- DTNB (dystrobrevin beta)
- ELMOD1 (ELMO domain containing 1)
- FOXP1 (forkhead box P1)
- FRAS1 (Fraser extracellular matrix complex subunit 1)
- GABRD (gamma-aminobutyric acid type A receptor subunit delta)
- GNAL (G protein subunit alpha L)
- GNG7 (G protein subunit gamma 7)
- GPR88 (G protein-coupled receptor 88)
- KCNA4 (potassium voltage-gated channel subfamily A member 4)
- KCNH4 (potassium voltage-gated channel subfamily H member 4)
- KRT10 (keratin 10)
- LAMP5 (lysosome associated membrane protein 5)
- LCA5 (lebercilin LCA5)
- LIG3 (DNA ligase 3)
- LPL (lipoprotein lipase)
- MAP6D1 (MAP6 domain containing 1)
- MEIS2 (Meis homeobox 2)
- NDRG4 (NDRG family member 4)
- NEAT1 (nuclear paraspeckle assembly transcript 1)
- NEXN (nexilin F-actin binding protein)
- ONECUT2 (one cut homeobox 2)
- PCP4 (Purkinje cell protein 4)
- PCP4L1 (Purkinje cell protein 4 like 1)
- PCSK7 (proprotein convertase subtilisin/kexin type 7)
- PDE10A (phosphodiesterase 10A)
- PDE1B (phosphodiesterase 1B)
- PDE7B (phosphodiesterase 7B)
- PDGFRB (platelet derived growth factor receptor beta)
- PDYN (prodynorphin)
- PENK (proenkephalin)
- PLEKHA5 (pleckstrin homology domain containing A5)
- PLPPR1 (phospholipid phosphatase related 1)
- PLXND1 (plexin D1)
- PPP1R1B (protein phosphatase 1 regulatory inhibitor subunit 1B)
- PPP1R7 (protein phosphatase 1 regulatory subunit 7)
- RARB (retinoic acid receptor beta)
- RASGEF1B (RasGEF domain family member 1B)
- RASGRP2 (RAS guanyl releasing protein 2)
- RGS20 (regulator of G protein signaling 20)
- RPL23A (ribosomal protein L23a)
- RPL31 (ribosomal protein L31)
- RPS27 (ribosomal protein S27)
- RRAGD (Ras related GTP binding D)
- RXRG (retinoid X receptor gamma)
- SCN4B (sodium voltage-gated channel beta subunit 4)
- SCUBE3 (signal peptide, CUB domain and EGF like domain containing 3)
- SERPINA9 (serpin family A member 9)
- SERPINB1 (serpin family B member 1)
- SHKBP1 (SH3KBP1 binding protein 1)
- SLC22A23 (solute carrier family 22 member 23)
- SLC25A37 (solute carrier family 25 member 37)
- STK26 (serine/threonine kinase 26)
- STX6 (syntaxin 6)
- STXBP2 (syntaxin binding protein 2)
- SYNDIG1L (synapse differentiation inducing 1 like)
- SYT6 (synaptotagmin 6)
- TAC1 (tachykinin precursor 1)
- TBC1D8 (TBC1 domain family member 8)
- TGFA (transforming growth factor alpha)
- VTN (vitronectin)
- YPEL2 (yippee like 2)
- ZFP82 (ZFP82 zinc finger protein)
- ZSWIM6 (zinc finger SWIM-type containing 6)
